Organism: Mus musculus
Source: Enrichr library Gene Perturbations from GEO
Set type: genes differentially expressed after knockdown, knockout, mutation or overexpression of the named gene
Resource: http://www.ncbi.nlm.nih.gov/geo/

Up-regulated or higher (262):
1110002J07Rik, 1810010H24Rik, 2210408F21Rik, 2410039M03Rik, 5430439C14Rik, Grp, 6330407A03Rik, 9330159F19Rik, Aard, Abca1, Abcb1a, Abcb9, Abhd15, Abhd3, Abra, Acp5, Adam17, Adamts1, Adamts8, Adipoq, Aldh1a2, Alox15, Ankrd13b, Ankrd35, Apoc2,
Apoc4, Arhgef38, Arl6ip5, Atg10, Bbx, BC025446, BC026585, BC061212, Bmerb1, Bmi1, C130051F05Rik, C230035I16Rik, C77370, Ca14, Ca2, Ca4, Calm5, Calml3, Cast, Ccdc184, Ccdc198, Ccl3, Ccno, Cd177, Cd200,
Cd209e, Cd82, Cdkl2, Cfap144, Cfap161, Cfap206, Cfap263, Cfap45, Chmp4b, Cibar2, Cimap3, Cited4, Commd3, Coq8b, Cox7b2, Cox8c, Ctxn3, Cwh43, Cxcl10, Cxcl11, D430020J02Rik, D930017J03Rik, Dapk2, Dbil5, Ddx4,
Defb41, Dennd2b, Deup1, Dgat2, Disp3, Dmbx1, Dnase1, Dppa2, Dram1, Dus4l, Dync1i1, Dync2i2, Eddm13, Efhc1, Elovl2, Emc9, Entrep2, Fam151b, Fam168a, Fam171a2, Fancd2os, Fgd2, Fgf3, Fmo4, G6pc2,
Gabra4, Galnt16, Galnt7, Gclc, Gdf1, Gm14410, Gm38404, Gm9732, Gpr143, Gpr162, Gsta3, H1f5, H2bw2, Hand1, Hdc, Hic1, Hkdc1, Hmox1, Hoxa11, Hoxb3, Hoxd10, Hoxd11, Hoxd13, Hpcal4, Hrh3,
Ifi202b, Ifnar1, Il1f10, Ina, Insm1, Kat6a, Kcne5, Kctd8, Kifc1, Kifc5b, Klra15, Lalba, Letm2, Lmnb1, LOC100503831, LOC625240, Lpar6, Lrrn4, Ltb, Fez1, Mall, Marveld1, Matn2, Mcm8, Meig1,
Meis2, Metrn, Mgat4e, Micall2, Mmgt2, Mogat2, Morn5, Ms4a13, Msln, Mslnl, Mtrfr, Mup6, Mvp, Myh7, Myl2, Myl9, Nanog, Ncmap, Nek5, Nkx2-4, Nkx2-9, Nme4, Nmu, Nog, Myc,
Nos3, Notumos, Npm2, Nsf, Or13c3, Or4a74, Or8g53, P2rx1, P3h3, Peg10, Phlda1, Pla1a, Ccn3, Pramel39-ps, Pth1r, Ptpn22, Rab27a, Rab39a, Ramp2, Rapgefl1, Rbmy, Rcan2, Rgs2, Rin1, Rlbp1,
Rnase4, Rnf128, Rnf182, Robo3, Rock1, Ropn1l, Rsph6a, Rspo1, Rtp1, Samd12, Samd9l, Scaper, Sdk1, Sema3e, Sfrp4, Sfxn2, Six1, Slc24a1, Slc43a3, Slc7a10, Smkr1-ps, Spaca9, Spink2, Spop, Sptan1,
Ssc4d, Stim2, Styk1, Sycp1, Tafa4, Tap1, Tbc1d9, Tcea2, Thbs2, Tiparp, Tle6, Tlr2, Tmem130, Tmem143, Tmem191, Tmem45b, Tmem79, Tmie, Tmprss11d, Tnfrsf8, Tnfsfm13, Tnks2, Trmt9b, Tspan10, Usp17la,
Usp17le, Vax2, Vmn1r13, Vps41, Wdr17, Xpnpep2, Zcwpw1, Zfp397, Zfp467, Zmynd15, Zscan4c, Zscan5b

Down-regulated or lower (338):
1500009L16Rik, 1700039O17Rik, 2210418O10Rik, 2310030G06Rik, 2310043M15Rik, 2610528J11Rik, 2810427C15Rik, 4930412F09Rik, 4930429B21Rik, 4930515G01Rik, 4930540E01Rik, 4933427D06Rik, 4933427E11Rik, 4933432I09Rik, 4933434P08Rik, 6430519N07RIK, 9430069I07Rik, A730049H05Rik, A830092H15Rik, Abracl, Acot1, Acot7, Acss1, Acta1, Adam6a,
Afap1l2, Agpat4, Ahsg, AI846148, Ak3, Alpk3, Ank, Ankrd55, Apoa4, Apobec2, Arhgap22, Atp1b1, Atp7b, Aurkc, Axin2, B3galnt1, B3galt5, B4galnt4, Bach2, BC023202, Bcl6, Bcl6b, Bid, Bik, Blvrb,
C130076G22Rik, C8b, Cabs1, Calml4, Capn5, Catsperz, Ccl25, Ccn4, Ccnd2, Ccnjl, Cd79b, Cd84, Cdh1, Cdkn1c, Cend1, Cfhr1, Cldn6, Cldn7, Clgn, Cltb, Cmtm7, Cotl1, Cox6a2, Cpa2, Crabp1,
Crb3, Cth, Cxcl1, Cyp4f16, Dact2, Ddc, Dennd1c, Des, Dio3, Dkk2, Dkk3, Dpys, Dtx1, Dtx4, Dusp1, E130101M22, Eeig1, Egr1, Emp1, Epb41l3, Ephb3, Fam110d, Fam111a, Fam181b, Fblim1,
Fbln1, Fbxw18, Fcgr2b, Fetub, Fhit, Firre, Flnc, Fstl1, Fuca2, Fxyd4, G6pc3, Gas2l3, Gbp4, Gdf15, Gimap1, Glrx, Gm16491, Gm5086, Gm9, Gm9779, Gm9801, Gna14, Gpr83, Gpx2, Gpx2-ps1,
Grb7, Grik4, Gstm1, Gstm2, Gstm3, Gstt3, H1f4, H2-T13, H2bc27, H60a, Hal, Hbb-y, Hebp1, Hnf1a, Hopx, Hoxc5, Hspb8, Hspg2, Ica1, Ifi30, Ifna5, Igfbp2, Ighv6-6, Igsf21, Il13ra1,
Il17rc, Il34, Ildr1, Inhbe, Irf6, Irgm1, Jdp2, Kap, Elk3, Kcnk1, Kdf1, Kit, Klk8, Klra21, Krt16, Krt19, Krtap13, Lama1, Laptm5, Lce1i, Ldhb, Lhpp, Lims2, Litaf, Lnx1,
Lockd, Lrfn4, Lrp5, Lrrc27, Lrrc31, Lrrc34, Lrrc8d, Lrriq4, Ltbr, Ly6g6d, Ly6g6e, Lyn, Magea9, Magec2, Man2a1, Map10, Marcks, Mdfic, Mid1ip1, Morc2b, Mpzl2, Mroh4, Mybpc2, Mybpc3, Mycl,
Myd88, Myl7, Myo18b, Myo1g, Ncf2, Nfkbid, Nhs, Ninl, Nkain4, Nkx6-2, Nlrp1a, Nlrp4f, Nod1, Nptx2, Nrp2, Nuak2, Nupr1, Nxph3, Obsl1, Odf4, Optn, Or10am5, Or11j4, Or4c110, Or51ah3,
Or5ak4, Or5t9, Or5w20, Or6c2, Or8a1, Ovol2, P3h4, Pard6g, Parp12, Pate5, Pck2, Pcolce, Pcolce2, Pcyox1l, Pde9a, Pdzk1, Perp, Phf19, Phgdh, Phyhd1, Pimreg, Pla2g5, Pla2g7, Plac8, Plcxd1,
Plekhf1, Plxdc1, Pmel, Pmepa1, Pnpla3, Pou3f1, Ppp1r14d, Ppp2r2c, Proc, Prps2, Psd4, Ptges, Ptgfrn, Ptk2b, Ptprcap, Rab31, Raet1a, Rbbp8nl, Rbm47, Reg2, Rhox6, Rhox9, Rln1, Sec14l4, Serp2,
Serpinb1a, Serpinh1, Sfrp1, Sfrp2, Sp5, Sftpd, Sh3bgrl, Sh3bp1, Sigirr, Sipa1l2, Skint11, Slc11a1, Slc15a1, Slc16a2, Slc1a1, Slc30a2, Slc38a4, Slc46a3, Slc47a1, Slco4a1, Smagp, Smarca4, Smim22, Smim3, Spaca5,
Spaca7b, Spata13, Spata31d1a, Spink1, Spint2, Spns3, Stat4, Sting1, Stmn4, Syde1, Taf7l2, Tagln, Tas2r118, Tgfbi, Tgtp1, Thy1, Tm4sf4, Tmem125, Tmem37, Tnfrsf1a, Tnfsf9, Traf3ip2, Trh, Trib1, Tsks,
Tspan5, Tspan7, Txlnb, Ugt2b38, Unc5b, Vegfa, Vill, Vmn1r195, Vwa3b, Wfdc2, Wnt3a, Zbp1, Zcchc12

Set: Smarca4 KD mouse GSE31008 sample 1324
Study: GSE31008
